Expression In Retina Of 9 Wk R7E Spinocerebellar Ataxia 7 Mice GSE3634
Mus musculus, Enrichr library HDSigDB Mouse 2021

Study: GSE3634
Set type: gene signatures collected for Huntington's disease research
Resource: https://www.hdinhd.org/

Genes (503):
Abca1, Abca4, Abcg4, Abhd14b, Abhd8, Acaa2, Acyp2, Add1, Adgra2, Aggf1, Aip, Aktip, Aldoa, Alpk2, Amacr, Amd1, Amotl2, Ampd2, Amph, Ank3, Anp32a, Apba2, Apex2, Aplp1, Apobec2,
Arap1, Arl10, Arl6ip1, Arr3, As3mt, Asph, Ass1, Atp11b, Atp6v0e2, Atp6v1d, Auh, Azi2, B3gat3, B3gnt2, B4galt1, Bace1, Bach2, Bbs2, Bbs9, Bcl2l11, Bcr, Blvrb, Bnip3l, Btg2, Bub1b,
Bzw2, C1qa, C1qb, C1ql3, Cacna1f, Cacna2d3, Cadm3, Calb2, Cap2, Cbll1, Cbx4, Ccdc91, Cckbr, Ccndbp1, Cdc45, Cdca3, Cdk5r1, Cdk8, Cemip2, Cend1, Cfap61, Cflar, Chd1l, Chrna5, Cipc,
Ckap4, Ckb, Cklf, Cks2, Clba1, Clip1, Clstn3, Cltb, Cltrn, Cmtr1, Cnnm2, Cnot6, Cntnap2, Col7a1, Comtd1, Copb2, Cox5b, Cox6b2, Cox7c, Cox8a, Cplx4, Cr1l, Crb1, Crybg3, Cryl1,
Csrp2, Ctla4, Ctsz, Cul3, Cyth3, Daglb, Dcaf11, Dcaf4, Dclk1, Ddb2, Ddhd2, Ddx1, Ddx5, Ddx6, Dhcr24, Dhps, Dhrs7, Dhx16, Dhx32, Dlat, Dnajc15, Dnajc3, Dnmt3a, Dohh, Drc3,
Dst, Dtx1, Dusp7, Dynll1, E2f3, E2f6, Ebf3, Ebpl, Edem2, Eef1akmt1, Efnb3, Egfl7, Eif3b, Eif4e, Ell, Eloa, Elovl2, Elovl4, Emb, Emg1, Enc1, Eno1b, Epb41l2, Ephx2, Ergic3,
Erlec1, Ero1a, Etfbkmt, Ext1, Ext2, Extl2, Faap20, Fam114a2, Fam161a, Fam169a, Fance, Fbxo9, Fgf21, Fhdc1, Fhod3, Fkbp11, Flcn, Fmc1, Foxp1, Frmd4b, Frmd6, Gabpb1, Gabrd, Gabrr2, Galk2,
Galnt1, Galnt2, Gdap1, Gdap1l1, Gdpd1, Get4, Ggt7, Glo1, Gnb3, Gnb4, Gnb5, Gopc, Gp1bb, Gpr137b, Gpr85, Grb10, Gria2, Guca1a, H2az2, Heatr6, Hexb, Hip1, Hip1r, Hk1, Hltf,
Hmgb1, Hmgb3, Hmgcs1, Hmgn1, Hmgn5, Hnrnpu, Hpcal1, Hsp90aa1, Hspb8, Igf2, Igfbp5, Inhbb, Ints4, Irs2, Isoc1, Itpr3, Ivd, Jam3, Kank3, Kat2b, Katna1, Kcmf1, Kcna5, Kcnb1, Kcne2,
Kcnip1, Kcnn4, Kctd1, Kctd12, Kdm1a, Khdrbs3, Kif1b, Kifc3, Kmt5c, Krr1, Lamp2, Laptm4b, Lcmt2, Lgalsl2, Lima1, Limch1, Limd1, Lmo1, Lpar1, Lrrc49, Lrrc61, Ly86, Lyar, Mab21l2, Macf1,
Maged2, Magi2, Magohb, Mak, Map4k3, Mapk12, Mapre3, Mat2a, Mboat1, Mbp, Medag, Mepce, Mier2, Mmp9, Mok, Mpg, Mphosph9, Mpp4, Msl2, Msrb2, Mtdh, Mthfs, Mtrex, Mydgf, Myl12b,
Nap1l5, Nat1, Nck1, Ncor2, Ndrg2, Ndrg3, Necab2, Nefl, Nek7, Nenf, Nfya, Nmnat1, Nmt1, Nol12, Nop53, Notch1, Npepl1, Npm3, Nrarp, Nrep, Nrip3, Nsun4, Nt5e, Nudt19, Nudt5,
Oaz2, Ogt, Olfm1, Opn1sw, Otud7a, Pabpc4, Pacsin2, Parp12, Parp9, Pcbp4, Pcdh15, Pcmt1, Pdc, Pdcl3, Pde6c, Pde6h, Pdia6, Pdk1, Pdk3, Pdzd11, Pes1, Pex11a, Pfdn2, Pfkl, Pfkp,
Pgam1, Pgk1, Pias3, Pigc, Pigp, Pigs, Pip4k2c, Pitpnm2, Pkd2, Plaat1, Plekha7, Plgrkt, Plpp1, Plxnc1, Pmepa1, Pmm1, Pon1, Ppib, Ppm1b, Ppp1r1b, Ppp2r2b, Prdm5, Prdx2, Prelid3a, Prkcb,
Prkcd, Prmt7, Prpf19, Ptges2, Ptms, Ptprr, Ptprz1, Pxn, Rab22a, Rab2b, Rabl3, Rap1a, Rasa2, Rasgrf1, Rbfox1, Rbp4, Rcan2, Retsat, Rfxank, Rfxap, Rgl3, Rgs2, Rgs4, Rgs8, Rho,
Rhot1, Rnasek, Rnmt, Rpl22, Rpp30, Rsph9, Rxrg, Samd8, Scamp5, Scrn2, Scrn3, Sdc2, Sdc3, Sdsl, Selenop, Senp3, Sephs1, Septin11, Septin8, Sertad1, Sgcb, Sgce, Sh3bgrl3, Sh3bp4, Sh3glb1,
Shroom3, Sin3b, Six6, Slamf9, Slc25a29, Slc25a33, Slc25a36, Slc25a5, Slc35e4, Slc40a1, Slc44a1, Slc6a15, Slc6a17, Slc7a4, Slmap, Smarca1, Smc4, Smyd5, Sncg, Snd1, Snx12, Sox18, Speg, Spg21, Ssr4,
St3gal3, St6galnac5, St8sia2, Stac2, Stard10, Stat3, Stmn2, Strbp, Stx3, Stx6, Stxbp1, Surf4, Susd4, Svop, Tbl2, Tc2n, Tcp11, Tesk2, Tex261, Thbs1, Tial1, Tiam2, Timm44, Tle4, Tmed3,
Tmem185a, Tmem191, Tmem205, Tmem230, Tmem242, Tmem35a, Tmem38b, Tmsb10, Tmx2, Tnfsf12, Tob2, Tor2a, Tpp2, Trex1, Trib1, Trib3, Trim21, Trim25, Trmt10a, Trpt1, Tspan13, Ttc8, Ttyh2, Twf2, U2surp,
Uap1, Ubald2, Ubap2, Ube2a, Ubxn1, Ubxn11, Unc119, Unc5c, Uqcr11, Usp48, Vldlr, Vps54, Vstm2a, Vstm2b, Wdr45b, Wfdc12, Wwox, Xbp1, Xpo1, Ybx1, Yipf1, Ywhah, Zbtb44, Zcchc3, Zdhhc2,
Zfand3, Zfp30, Zmat5
